Set: Bimiralisib_NCI-H2122
Species: Homo sapiens
Database: Harmonizome dataset Tahoe Therapeutics Tahoe 100M Perturbation Atlas
Description: Bimiralisib perturbation in NCI-H2122 cell line (Tahoe Therapeutics)
Set type: drug perturbation
Association: gene-drug perturbation associations by differential expression of gene following drug perturbation
Measurement: gene expression by RNA-seq

Increased expression (100):
FN1, RPS8, GAPDH, RPS12, ROBO2, RPL7, MAGI2, RPS6, WWOX, SYT1, NKD1, RABGAP1L, TPT1, FTH1, VCL, PLCB1, NFAT5, RPS27A, RPL37A, SYNE2, KTN1, RPL26, SAMD12, TNRC6B, TMTC2,
ARID1B, ATP1B3, N4BP2L2, EIF3A, AP3S1, PUM1, RABGEF1, UBR1, SSBP2, HDAC9, RPS3, ASXL1, ZSWIM5, FBXL13, RPS23, PCBP2, CTDSPL, ENO1, PRKRIP1, BRD2, GRIK5, RPS13, RPL30, RPL15, BNIP3,
DSTN, APLP2, LRMDA, ANXA1, RPS17, ABL2, SLC17A5, MYO6, RACK1, MKRN1, HNRNPK, ATM, CADPS2, GCLC, RPL12, EEF1A1, VIM, MTPN, FNBP4, MTDH, NSD3, VPS13B, HS2ST1, CCSER1, RAD51B,
ROBO1, NTN4, PHF3, OXR1, GOLM2, SDCBP, IFI16, LDHA, MTCH1, ZCCHC8, PHLPP1, RPL35, SRRM2, RO60, ZSWIM6, MBNL2, ATG7, TCF7L2, SLC2A3, IGF2BP2, NPM1, TPR, PNRC1, ABHD5, SND1

Decreased expression (100):
GRB10 BACE2 ITGA2 MACF1 MAP4K4 LMO7 NDRG1 TMSB10 ESYT2 NR3C1 PTPRM ERO1A IGF2 ATP2C2 STC1 IGF1R MUC16 IFIH1 LAMB3 IGFBP3 DLG1 ANXA2 SERPINE1 MAST4 CEMIP
MGAT5 PELI1 MT2A ZC3HAV1 BRIP1 AGAP1 PTPN12 EGFR FBF1 ARHGAP26 ERBIN EFNA5 ITGB1 MYO1E OGA FNDC3B BZW1 ANTXR2 PITPNC1 FBXO11 F3 RICTOR GPCPD1 NF1 HSP90AA1
GPRC5A SMURF1 TRA2A OSMR MYO5B LOC112694756 CRIM1 SEMA3C SAMD4A SEPTIN2 KDM5B PAG1 SERPINA1 SRPK2 PARD3 AKAP13 RNF149 NPC1 LOXL2 TBC1D8 NCOR2 GSK3B LPP NAP1L1 KDM7A
FOXO3 TACC2 JUP KMT2C ITPRID2 RAB1A MXD1 RAB10 RAB8B C3 TJP2 CD46 TEAD1 SPAG9 FOXO1 B2M IMMP2L ARHGAP21 LGALS3 DLC1 UBE2R2 ATOSA PLOD2 PLAUR APBB2
